# BRD-K45562886

Organism: Homo sapiens
Source: Harmonizome dataset LINCS L1000 CMAP Chemical Perturbation Consensus Signatures
Set type: small molecule perturbation
Association: gene-small molecule associations by differential expression of gene following small molecule perturbation
Measurement: gene expression by L1000 assay

Increased expression (2):
- E2F2 (E2F transcription factor 2)
- USP7 (ubiquitin specific peptidase 7)

Decreased expression (4):
TUBB6 CREB1 SNAP25 MAP7
